Gene list: CPC004 HA1E 6H-BRD-K77830450 (forskolin)-10.0
Species: Homo sapiens
Database: Enrichr library LINCS L1000 Chem Pert
Set type: genes differentially expressed after treatment with a drug or compound
Resource: https://clue.io/

Up-regulated or higher (54):
- ACO2 (aconitase 2)
- AK2 (adenylate kinase 2)
- ALDH1A2 (aldehyde dehydrogenase 1 family member A2)
- ANGPT2 (angiopoietin 2)
- APEH (acylaminoacyl-peptide hydrolase)
- APRT (adenine phosphoribosyltransferase)
- ARHGAP33 (Rho GTPase activating protein 33)
- ARHGAP35 (Rho GTPase activating protein 35)
- ARHGDIA (Rho GDP dissociation inhibitor alpha)
- ARL3 (ARF like GTPase 3)
- ATN1 (atrophin 1)
- AURKA (aurora kinase A)
- CALY (calcyon neuron specific vesicular protein)
- CASP10 (caspase 10)
- CD163 (CD163 molecule)
- CD4 (CD4 molecule)
- CDK13 (cyclin dependent kinase 13)
- CPNE6 (copine 6)
- CPOX (coproporphyrinogen oxidase)
- CYTH1 (cytohesin 1)
- DDX27 (DEAD-box helicase 27)
- DENND3 (DENN domain containing 3)
- DKFZP434A062 (uncharacterized LOC26102)
- E2F3 (E2F transcription factor 3)
- ECD (ecdysoneless cell cycle regulator)
- EN1 (engrailed homeobox 1)
- EPHX2 (epoxide hydrolase 2)
- FRS2 (fibroblast growth factor receptor substrate 2)
- FUBP1 (far upstream element binding protein 1)
- GAR1 (GAR1 ribonucleoprotein)
- GCAT (glycine C-acetyltransferase)
- GYS1 (glycogen synthase 1)
- IDS (iduronate 2-sulfatase)
- IDUA (alpha-L-iduronidase)
- INTS9 (integrator complex subunit 9)
- IPO9 (importin 9)
- ITGA4 (integrin subunit alpha 4)
- ITPK1 (inositol-tetrakisphosphate 1-kinase)
- KANSL2 (KAT8 regulatory NSL complex subunit 2)
- KRT31 (keratin 31)
- KRT5 (keratin 5)
- LDLRAP1 (low density lipoprotein receptor adaptor protein 1)
- MAPRE3 (microtubule associated protein RP/EB family member 3)
- NABP1 (nucleic acid binding protein 1)
- NCR1 (natural cytotoxicity triggering receptor 1)
- NMT1 (N-myristoyltransferase 1)
- NPM1 (nucleophosmin 1)
- OLFML2B (olfactomedin like 2B)
- POLR2I (RNA polymerase II subunit I)
- PPIA (peptidylprolyl isomerase A)
- SYNRG (synergin gamma)
- TBC1D1 (TBC1 domain family member 1)
- TCP10L3 (t-complex 10 like 3 (pseudogene))
- ZNF862 (zinc finger protein 862)

Down-regulated or lower (49):
ABCA5, ABCA6, AICDA, AKT3, ALDH3A2, ALOX5AP, AP1M2, APBA1, APC2, ARHGAP11A, ARID5B, BATF, BNC2, BRD4, BTD, C3, CARMIL1, CCHCR1, CD7, CDK12, CHD7, COL11A2, CSPG4, CUL4B, CUL5,
DENR, DHRS7, DLEC1, DNAH17, DOCK6, DSG2, EIF4A1, EPS8L2, FGF5, GPC1, HLA-DMA, KLHL9, KXD1, LHX1, LINC01565, P2RY14, PPP1R14B, PTPN1, RFC2, SH3BP5, SLC19A4P, SLC5A6, SYK, XBP1
